Chlorhexidine (diacetate)_NCI-H23
Homo sapiens, Harmonizome dataset Tahoe Therapeutics Tahoe 100M Perturbation Atlas

Chlorhexidine (diacetate) perturbation in NCI-H23 cell line (Tahoe Therapeutics)

Set type: drug perturbation
Association: gene-drug perturbation associations by differential expression of gene following drug perturbation
Measurement: gene expression by RNA-seq

Increased expression (100):
TXNRD1 TPM3 KPNA4 EEF1A1 RAD51B HNRNPA1 PABPC1 HNRNPA2B1 RPS12 HSP90AB1 MYH9 GRAMD1B STAT1 EEF2 TRIO SFPQ KTN1 ERRFI1 PCBP2 RPL23 HSPA8 MARCHF4 RPS3 RPL3 EXOC4
ANKRD11 IMMP2L ATP11A RPL35A MCL1 HNRNPH1 RPL37A PLEC TMSB10 ZFAND3 SLC38A2 RTN4 CMIP SYNE2 SPTBN1 EIF4B SRSF5 SNX9 IGF2 RUSC2 ENO1 OGT EEF1G THSD4 PTPRN2
EIF2AK2 SNRNP200 SRGAP1 HSPA9 TRIP12 RPS27 YBX3 RPL11 BRD4 CRIM1 DDAH1 RPL5 VPS13B PTP4A2 RPS7 KLF7 MKI67 TRAPPC9 SET ANKRD36 YBX1 HMGA1 CEP250 HNRNPU IQGAP3
EIF5 UBE3A NFAT5 TMEM41B KDM4B YAP1 YES1 ADAM17 MDM2 MNAT1 POLR2A SIPA1L1 NCKAP1 PNN RAB6A PRKCE KDM7A LRP6 HNRNPH3 GSE1 ADAR CAMTA1 RPS19 PCMTD2 RPS17

Decreased expression (100):
GAPDH, HSPA5, HSP90B1, ACTG1, PTMA, AKAP12, ASH1L, CAVIN1, ERO1A, NCOA7, VIM, GNAS, TANC2, CCT4, ITPR2, TFPI2, H1-0, LMAN1, CANX, TAS2R14, RPLP0, ZCCHC7, AHNAK, SLC2A3, SRP72,
TRA2A, SMCHD1, SCD, VCL, TPM4, TUBB, PITPNC1, ARL6IP1, NF1, RBM39, RAB1A, TMEM263, COPA, STAU1, RYR3, CCND1, LRRC23, MTHFD1L, EIF4A1, HDLBP, SEPTIN2, CD2AP, LOC102724023, HMGA2, NBEAL1,
PTGES3, SLC25A36, SRP54, PDLIM5, CDK12, HSP90AA1, RPS24, DDX17, S100A10, PNRC1, KHDRBS1, TUBA1B, INTS6, EIF1, ARF1, BZW1, FBXL2, PPP4R3B, RLF, IER3, RSL1D1, AP3B1, KDM3A, POTEF, H3-3B,
PRH1, RBPJ, DEK, CCT8, UBB, PDIA4, RPS15, USP34, MORF4L2, ZNF217, PNISR, ARMH4, IFIH1, RPL38, EML4, PHLDB2, ARFGEF2, ACBD3, RAB7A, HNRNPC, WDR45B, RPS21, ZC3H11A, SSH2, UBE4B
